Set: CPC001 PC3 6H-austricine hydrate-10.0
Species: Homo sapiens
Database: Enrichr library LINCS L1000 Chem Pert
Set type: genes differentially expressed after treatment with a drug or compound
Resource: https://clue.io/

Up-regulated or higher (35):
- ABR (ABR activator of RhoGEF and GTPase)
- ALDH7A1 (aldehyde dehydrogenase 7 family member A1)
- ALDH9A1 (aldehyde dehydrogenase 9 family member A1)
- ALDOA (aldolase, fructose-bisphosphate A)
- ARID4B (AT-rich interaction domain 4B)
- ASB4 (ankyrin repeat and SOCS box containing 4)
- BAZ2A (bromodomain adjacent to zinc finger domain 2A)
- CCL18 (C-C motif chemokine ligand 18)
- CCND2 (cyclin D2)
- CD8B (CD8 subunit beta)
- CDC42 (cell division cycle 42)
- CLEC1B (C-type lectin domain family 1 member B)
- COPS8 (COP9 signalosome subunit 8)
- ELAVL4 (ELAV like RNA binding protein 4)
- IGF1R (insulin like growth factor 1 receptor)
- INF2 (inverted formin 2)
- INO80B (INO80 complex subunit B)
- ISL1 (ISL LIM homeobox 1)
- KARS1 (lysyl-tRNA synthetase 1)
- KPNB1 (karyopherin subunit beta 1)
- LILRB3 (leukocyte immunoglobulin like receptor B3)
- MOG (myelin oligodendrocyte glycoprotein)
- NRIP3 (nuclear receptor interacting protein 3)
- NTRK2 (neurotrophic receptor tyrosine kinase 2)
- P2RY13 (purinergic receptor P2Y13)
- RACK1 (receptor for activated C kinase 1)
- SPICE1 (spindle and centriole associated protein 1)
- WNT7A (Wnt family member 7A)
- WSB2 (WD repeat and SOCS box containing 2)
- ZSCAN18 (zinc finger and SCAN domain containing 18)
- ZSCAN2 (zinc finger and SCAN domain containing 2)
- ZSCAN5A (zinc finger and SCAN domain containing 5A)
- ZSWIM1 (zinc finger SWIM-type containing 1)
- ZWILCH (zwilch kinetochore protein)
- ZXDC (ZXD family zinc finger C)

Down-regulated or lower (22):
ADA, APOOL, ARHGAP33, ATF5, ATP2B1, ATXN7L1, C11orf71, CACNB1, CALM1, CBL, CCDC59, CCHCR1, CDK5R1, CPNE6, HBB, ICAM1, INVS, KDELR2, MAPKAPK5-AS1, NOSIP, PARP2, PRCP
